# Genes Up-Regulated In HD Markers In Human Blood GSE1751

Organism: Homo sapiens
Source: Enrichr library HDSigDB Human 2021
Set type: gene signatures collected for Huntington's disease research
Resource: https://www.hdinhd.org/

Genes (1590):
EXOSC8, ARGLU1, LDLRAD4, DNAJC10, CLK1, MYL12B, SSX2IP, EIF1AY, UBA3, MMUT, CEP192, RAB33B, MTF2, MARCHF7, MRPS31, KANSL2, PCNP, VNN1, MAP3K7, GALNT7, ATF2, CCZ1, PRRC2C, NRG1, SUMO1,
NEDD9, DENND4A, PRKCI, SMCO4, RANBP2, PNN, TMEM135, PPP1R12A, SRGN, ATP6V1C1, FCGR3B, EIF2S3, DERA, IVNS1ABP, MCMBP, GFPT1, RPL5, ENTPD1, BTG1, DDX1, PMAIP1, HSP90B1, SLC5A3, SKP2, EVI2B,
THBS1, BIRC3, UBL3, ST8SIA4, GIMAP6, NECAP1, PCM1, MEGF9, OR10H4, MEF2A, SLC25A46, HLTF, PDE8A, ABCC4, IRAG2, TSC22D2, MED4, RBM3, UBP1, CEP135, ATM, MEF2C, REV3L, DMXL1, ELK3,
AGTPBP1, BNIP3L, EPM2AIP1, PTGS2, TCF12, GOLT1B, FBXL5, SET, WBP4, MDH1, EGLN1, MTMR6, PAIP1, RPS27, TBC1D4, NOL7, MED17, TMX4, DAZAP2, ARFGEF2, TRIO, SGMS1, ATP13A3, HNRNPCL1, CEP170,
MGAT2, UFL1, ZNF90, SERINC5, NUP54, TOP1, TLR8, RFPL2, LDHA, UBA6, OSBPL11, PRKAR1A, AKAP12, NOP16, HNRNPH3, GTF2H2C_2, GALNT3, TRAF5, TCFL5, PPID, FCGR2A, RPS24, MAP4K3, AP5M1, MAOB,
ITK, BOLA2, TDP2, SLA, ARL5A, CEP57, WDR7, RAB14, MTM1, VCAN, MTSS1, MS4A6E, VPS4B, RABGGTB, GALNT1, TLK2, CREG1, ITPR2, HMGCS1, FCGR2C, ZNF281, UBE2N, PELI1, RPS3A, RAB21,
KDM3A, GIMAP4, STX3, H3-5, AXIN1, ZC3H11A, SNAP23, HSPA13, TRIM52, TNFAIP1, SLC35A1, IFT57, GABARAPL2, PREPL, RPL23, BBIP1, KDM3B, CCR1, NRBF2, RYBP, SMC3, IQGAP2, IL18RAP, PPP2CA, SHOC2,
ITGB1, ACSL1, RAB6C, PDE4B, MME, SCYL3, MMD, SLTM, PDZD8, AMY1A, SPCS3, NSMAF, CHMP3, JCHAIN, TRAT1, SEC62, SKAP2, SNRK, TMEM123, ATP6V0E1, HNRNPA3, FCGR3A, TFEC, GHITM, VAMP3,
AGPAT5, TMED2, CEP68, RASGRP1, PGRMC1, HIF1A, UBR5, WIPF1, ZNF732, DERL1, CD302, CKLF, TMEM70, TTC33, IRAK3, UBE2D1, MTDH, SHTN1, ATP5MJ, ANXA1, ERLIN1, MALT1, ZNF595, FCF1, TTC13,
RFPL4A, ACOT9, ATP10D, VPS41, LEPROTL1, PICALM, ZFX, ATP6AP2, PTPN22, FAM111A, VCPKMT, MCFD2, BMI1, PSMD14, WDR41, PPP1R2B, RBL1, RAB3GAP2, COMMD10, WDR11, ENPP4, EMC2, CASP1, PTGER2, HSD17B11,
USP47, TANK, STAG2, FUBP1, SEL1L, ANKRD49, ZBTB35, SMARCA2, PTPN11, NUDT4, OTUD4, GPR183, ST13P5, CCNG2, AGK, MMADHC, NDUFA5, IL1R1, BCL6, SDHAF3, CEP350, CHMP1B, MRPL42, ME2, MAF,
TBPL1, RNF13, SH2D1A, RPL31, ZBED5, USP34, GYG1, AFF1, NABP1, SRSF1, SLC19A2, SEPTIN7, PTPN2, CEP43, TXNDC9, AGL, ZEB2, AIMP1, WAC, METAP2, SH3BGRL, NPTN, HNRNPC, PURA, MAT2B,
ZNF354A, MBD2, GZMA, PEX2, LARP4, ZMPSTE24, RPL39, RGS2, SOCS2, HNRNPDL, ABHD5, DBI, ATP5PO, CHD9, SAT1, TPT1, MORF4L1, ARPC3, SUB1, CNIH1, UTP18, KLHL20, DMTF1, FEZ2, RAP1A,
PPP2R3C, AKAP11, FAM149B1, WDR3, DYNLT3, STK38L, LBR, COX7B, RDX, MARCHF1, FYB1, BCL2A1, RPS10, N4BP2L1, RNF7, DOCK4, TMEM14B, RAB11A, RND3, DHX40, GPRASP1, ASF1A, PFDN5, COMMD8, ERH,
TOMM20, TM9SF3, DCUN1D1, KPNB1, ST3GAL6, ZNF24, CLEC7A, TOP2B, CYCS, COPB1, YTHDC2, FAM13B, SLC33A1, CAPN2, ARFGEF1, HCAR2, DPM1, RINT1, ATP11B, CCNC, SEC24A, FBXO3, ATP5MGL, RPL30, SLC38A2,
TCEA1, IPO7, RPLP0P6, SOS1, MBD4, SGK1, OPTN, PCMTD2, HSDL2, CTSS, MAP1LC3B, PRPF39, ZNF217, NKTR, RAD23B, DOCK10, RPLP0, STAM2, ELF2, MYCBP, TNFRSF10D, PIK3CA, MCM9, THAP12, RPL4,
TMEM230, OXR1, RBM25, PTGES3, SMCHD1, SLC25A36, DENR, ZFAND6, RIOK3, UPF3A, DESI2, USP15, PPP1R2, CBX3, POLR2M, HNMT, EIF3A, RB1, ARFIP1, PSMA2, ST13P4, GPN1, NAA50, HIBCH, FAM3C,
RHOT1, RCN2, UBE2E1, HSD17B12, TRMT13, ZNF143, KCTD5, ETFA, ZNHIT6, USP33, TMED10, CR1L, RAB6A, SLC9A6, PPP3CA, TMCO1, RFK, ZFP36L1, SEC24B, RNF170, HNRNPK, PRKAR2B, KPNA2, RMDN1, OBI1,
PNRC1, ADNP, RPL37A, CCP110, PPP1R2P1, ANKRD12, CALM2, SRPK1, TIAL1, CD52, CAND1, BCLAF1, DARS1, MS4A1, CYP3A5, CSGALNACT1, RPS27L, EEF1A1, ATP6V1G1, LARP4B, GPR65, EIF4A2, IFT25, CAPZA2, ARL6IP5,
MBNL2, TWF1, CNOT2, GCA, TBC1D15, ZNF280D, SRI, RYK, RIPK2, LYRM1, AVL9, ARID4B, NEK7, SCAF11, PALM2AKAP2, RAP1B, RCHY1, CEPT1, DNTTIP2, PCNA, RIN2, CUL4A, SMN1, VPS13C, CYP3A43,
SPART, HDAC9, AP1S2, FEM1B, CLINT1, UBE2B, AMY1B, SLK, TAF2, ABCD3, ARIH1, DCUN1D4, INTS13, PRPF38B, THUMPD1, MS4A4E, SAMSN1, ZDHHC17, PYROXD1, SUZ12, ZFAND5, TRAPPC10, BECN1, SRPK2, ZNF638,
CSTF2T, USP9X, KLHDC10, IFRD1, MFAP3L, ST13, KPNA1, SLC25A24, USO1, RAB31, GLUD1, PSMA7, SF3B1, IL18R1, SRSF10, DDX50, CSF2RA, TVP23B, URI1, FKBP3, NAA16, RAB6D, INTS8, ICE2, LSM8,
IFI44, MINDY3, TMEM243, ATXN1, DEK, TPT1P8, SCP2, VPS54, KLHL9, CPOX, CLDND1, SEPTIN2, SNRNP27, BTN2A1, BICD2, TUBGCP3, TSPAN31, NMRK1, EVI5, CHMP5, LRRC40, SINHCAF, ATR, AHR, TMED7-TICAM2,
RCBTB2, LYPLA1, SUCO, LPAR6, KTN1, RFPL1, ZNF716, NUP160, ZFP36L2, PANK3, AMY2A, PRMT2, CAT, UBXN2B, PSMC6, PPIP5K2, FASTKD3, MOAP1, MAPK1IP1L, SHLD2, NAB1, NR2C1, QKI, PMS1, PHF2,
CUL3, PPA2, SH3GLB1, ADNP2, AIF1, ITGAV, ZC3H15, ITSN2, BNIP2, RWDD1, DUSP6, SMPDL3A, CSNK1G3, APC, TMEM106B, C2CD5, E2F3, PIK3C2A, ANKRD10, TBL1XR1, EIF4E, SRSF8, FBXO11, RAPGEF2, MTHFD2,
CD48, RAB11FIP2, QPCT, PRNP, EIF5, HECA, ARPC5, MICU2, PDIA6, EAPP, COX7A2P2, LAPTM4A, LTN1, AQP9, GTF2H2, RAB1A, TNFRSF10C, CARS2, HNRNPR, MYB, HNRNPCL2, DDX46, EIF4G2, PLEKHF2, HMGN3,
HOPX, STEAP4, FLI1, KLRB1, NAE1, HNRNPD, NSL1, SON, PPA1, EID1, PARP8, SRP19, RFX5, SRP9, METTL9, CAPN7, ITGB1BP1, KCTD12, OSTM1, TMEM87A, ATRX, RPP40, GALC, WSB2, EIF1AX,
TESMIN, MEX3C, DNAJB9, HMGB2, TSN, ANK3, GBP3, NAMPT, PAXBP1, TMEM165, RPS18, NXT2, ATP5PF, PTPRC, PPP2R5E, NCOA4, CASP8AP2, SSB, RBM47, REST, GLIPR1, IRS2, VAV3, FBXO34, SEC11A,
CCR2, SMAD2, SP3, DLD, EED, SMARCA5, MYL6, DDX3X, KCNJ15, LAMA2, RPL17, SRSF3, STK26, PSMD5, GRPEL1, NCBP1, CUL5, YTHDC1, CHCHD2P9, TVP23C, PLXNC1, RSBN1, MORF4L2, WDR43, PDE6D,
UGP2, LGALS8, CCDC91, PSME4, TIMM17A, MAP3K8, FNDC3A, ARL6IP1, YME1L1, KRR1, CLIC4, STXBP3, CDR2, UBE2G1, ORC4, RP2, STAG1, TNFAIP8, MTERF3, GATAD1, RBM15, COPS4, CAPRIN1, ERAP1, ARMC8,
RAB40AL, LYST, EML4, ST7, RBM48, RAB2A, ZBTB11, RABGAP1L, CSRNP2, MAP4K5, RAB40B, SLC2A14, AP3S1, TCERG1, PDS5B, RPL7, RFPL3, DSE, MPPE1, STRAP, PPWD1, GMCL1, PIK3CB, SUCLA2, NIF3L1,
HDAC2, ZNF146, USP8, VBP1, PRDX3, MRFAP1, DEGS1, CDC37L1, FOS, CDC42EP3, MOG, JAK2, LYN, PSMD10, STK17B, TASOR, RTCA, LEMD3, SPTLC1, PHTF2, PUM1, DDX5, ITPRID2, TIMM8B, ACTL6A,
NRIP1, MFF, CHD1, B2M, NOL8, RPS29, TM9SF2, PLSCR1, TRIM33, RPL15, PAPOLA, UBA2, TDG, PELI2, ATP5F1C, ZFR, GTF2A2, MCTP1, RSL24D1, AHCYL1, ZNF189, UCHL5, ZNF726, CDYL, SAXO6,
TSNAX, GNAI3, TNFRSF10A, CCDC90B, ACTR3, SCAMP1, CD55, GMCL2, CASP8, ANXA4, RPAP3, CHCHD2, NAP1L1, NCOA2, HSP90B2P, RASA1, AGGF1, HEXIM1, SUCLG2, KPNA3, SNX13, PRKD3, TMEM38B, RBL2, ITGA4,
SIAH1, DYRK2, PTPN12, CASP3, DCP2, TRAM1, DPY30, LRRFIP1, CD59, ZNF451, MCAM, USP16, ABI1, ZNF22, GLO1, TFAM, FRYL, SRSF6, SEC31A, ELF1, CDKN1B, CSGALNACT2, HAT1, CDC73, EIF2S3B,
CRLF3, TMBIM4, PHF20, SENP6, TMEM14C, BAZ2B, MRPS22, ITPR1, RDH11, BTAF1, GPR171, XPOT, FAS, MAN1A1, IL1B, VEGFA, PSIP1, DDX17, GATA3, DHX15, EIF3J, STK39, CBFB, SLC4A7, FASTKD2,
RESF1, MED6, ADSS2, ARID5B, GDI2, KHDC4, ING1, TNFSF10, BCL10, HNRNPCL4, RPL9, TMEM33, MRFAP1L1, ACSL3, RPS7, COPS2, HNRNPA1L2, AZIN1, NBN, LRIF1, APPL1, ZNF718, STK3, SMNDC1, KIDINS220,
UBXN4, ERGIC2, CKS2, MS4A6A, MED23, KLF9, YAF2, TRIM37, SDCBP, USP3, TMPO, BACH1, BOLA2B, ADAM10, SYNJ1, PDE3B, CLEC4A, ATP5MG, CRYZ, ZBTB1, TLE4, WSB1, DZIP3, PDCD4, SERP1,
SECISBP2L, MSMO1, YTHDF3, RB1CC1, DIMT1, MOB4, SLC25A28, PSMA6, FGL2, TMEM14EP, SERBP1, SYNCRIP, MFSD1, CAAP1, PASK, RIPOR2, SLC16A1, COXFA4, KLHDC2, NUP50, TMEM59, ZNF267, MDFIC, CTBS, ZDHHC6,
SIRT1, KRIT1, SEL1L3, SERPINB9, PTEN, TBC1D9, CLASP2, DBF4, RPL11, MBNL1, ADM, CEBPZ, NMI, AMY1C, IDH1, ZNF518A, P2RY14, CD28, ZNF729, IFIH1, TMED5, DDX60, DPYD, BTBD1, COPS8,
VAMP7, PKD2, MOB1A, HIGD1A, EFR3A, ZNF99, SRSF11, NFE2L2, EIF2S1, SRP54, TASP1, SERPINB1, TERF1, NONO, UBL5, TUT7, RARS1, ZC3H7A, SARAF, HBP1, DUT, MFAP3, GBP1, SLC25A32, QTRT2,
GCC2, CTBP2, FCGR1A, FNBP4, SLC39A6, MSL3, SEC23A, H2AC4, PPT1, LY75, NBR1, RNF103-CHMP3, TAB2, CCZ1B, NR3C1, SSR1, RNF6, RBPJ, FBXO38, UBE2A, DYRK1A, PIGB, NUP153, BNC1, SNX3,
HSD17B4, RPL34, TAF9, ZC3H14, PKN2, FASTKD1, NEK4, CCNT2, AMY2B, ARIH2, XPO1, NDUFB5, NPM1, EML3, EIF3M, CLK4, TNFRSF10B, DNAJB14, ZNF708, TP53BP1, COIL, PPP2CB, ASNSD1, SNAPC3, OSGIN2,
PIKFYVE, ZNF654, KIAA0232, SMAD4, CPD, CYP1B1, COMMD3-BMI1, PPIG, CD24, ABHD3, OGA, RFPL4AL1, ISCA1, GNPAT, CLIP1, WASHC4, BBS10, EBAG9, CKAP2, SREK1, YY1, CMPK1, GTF2H2C, ECHDC1, SLC30A1,
STAM, AZI2, SAR1B, SERINC1, GTF3A, UNC50, UQCRQ, DYNLT1, SHQ1, RAP1BL, PSMA4, KATNBL1, SEMA3C, RO60, SEC22B, HSP90AA1, WAPL, HS2ST1, GPD1L, MINDY2, CDC14A, CEP63, PDCD10, SUPT4H1, RPS21,
SNX10, ALG13, DR1, ZNF107, CNOT8, DLG1, LPGAT1, HMGCR, GCH1, TBCC, FXR1, RPL27, UBE2D2, G3BP2, CDC40, EIF3E, STX12, MFN1, ERBIN, ARL8B, ZBTB18, TVP23C-CDRT4, PRELID3B, NEMF, ASAH1,
USP1, RAB9A, BST1, CRIPT, DAPP1, NARS1, TMX1, CRBN, RRAS2, DHX29, ACSL4, AKAP7, CYRIB, MNDA, TAX1BP1, ACTR10, CDKN2AIP, RNF139, CLN5, PRP4K, CNIH4, FAM13A, SETSIP, ATP2C1, BUB3,
SACS, DDX18, MS4A4A, ZNF277, ZNF728, ORC2, ZZZ3, MRPL3, PIGK, LMBRD1, LAMP1, ITGA2, LITAF, GOLGA7, NUP58, LY96, CNBP, RALGAPA1, PCNX4, STRN3, UPF3B, HMGB1, HLA-DRA, SRSF2, PIK3R4,
TIPARP, CHSY1, RBM26, PLAGL1, ETNK1, TIA1, LRRC8B, PDS5A, SELENOF, YIPF4, PAK2, ACTR6, PTGER4, TRIM24, AASDHPPT, MRTFB, ANP32E, EXOC1, SC5D, IFNGR1, TM2D3, ADO, ADI1, PDE4D, FUT4,
STAT1, TPRKB, SACM1L, SS18L1, RNF14, GRAMD1C, SYPL1, TMEM156, GLUD2, CLEC2D, ARHGAP19, F2R, CAST, NSMCE4A, ZNF292, RAB27A, ZNF490, CD2AP, FDX1, TPP2, HCAR3, SRSF7, HINT1, CD46, RAP2C,
INSIG1, S100A8, WDR47, DICER1, OGFRL1, IMPACT, KAT2B, CD164, ALCAM, GNG10, SNX4, MTO1, PYHIN1, WWP1, MON2, SNRPD3, CREBZF, RANBP9, PPP1CC, UBE3A, TMEM168, HNRNPA1L3, ATP2B1, TLR1, ABITRAM,
CRYBG3, DNAJB6, ADD3, DBR1, NAIP, YPEL5, GLRX, FBXO5, PPP2R5C, DNAJB4, SLC35A5, CSNK1A1, VEZF1, SLCO4C1, NCK1, WTAP, PLCB1, DCPH1, COX7A2, N4BP2L2, H2AC8, INSIG2, PRPF40A, IMPA1, TOB1,
KDM6A, ENTPD4, CYLD, PHIP, ROCK1, EVI2A, H2AZ2, MYBL1, FCGR2B, LANCL1, BMP2K, REEP5, CDC50A, MILR1, HACD2, RGCC, MYL12A, LY75-CD302, PRKACB, WDFY3, COX7C, RNF144A, TMEM267, MORC3, POLI,
STX7, HIPK3, LAMTOR3, HIPK1, CSF2RB, TNPO1, LUC7L3, RNF11, WDR44, KRCC1, ITGA6, FMR1, RABGEF1, GTF3C3, SELENOT, NDUFA9, ZNF208, ITM2B, ZFYVE16, LSM14A, IL15, RHOQ, DCTD, TNFAIP6, ARID4A,
ATG12, C1RL, UBR2, GSAP, PTBP2, RTN4, PJA2, FBXO9, SOS2, IQGAP1, LACTB2, RNF111, LAMP2, BIRC2, ARB2A, PDLIM5, TRAPPC8, DCK, ANKRA2, H3-3A, RFC2, LTA4H, CREBL2, IL13RA1, RPS17,
ACADM, ANKRD46, MAP1LC3B2, TBK1, SMC4, MED13, CCNG1, CRTAM, ITM2A, TCF7L2, PMPCB, PLEKHA2, SNX2, CHMP2B, ARF4, OSBPL8, YWHAZ, LRPPRC, PREP, UBE2D3, SETX, NIPSNAP2, C1GALT1C1, DYNC1LI1, PHF3,
TRMT11, PIAS1, RPS15A, PPP3CB, ZMYM2, ULK2, BTN2A3P, RBM7, PTX3, CATSPERB, NDFIP1, ACAP2, PTP4A1, FCGR1BP, TM2D1, LRRN3, UTP11, TOPBP1, FPGT, TLK1, LEPROT, NUP107, CAB39, GTF2H1, JMJD1C,
FAM8A1, ELOVL5, UBE4A, EIF4G3, PSMA3, RHEB, SOCS5, CCSER2, TMEM14DP, PNRC2, HSPA14, HMGN1, GMFG, H2AZ1, GOLGA4, CD47, KLHL2, ATG3, APIP, PPP1CB, CTSC, ACTR2, GCOM1, POLR2B, VAMP4,
LRIG1, HNRNPH2, TOR1AIP1, SLC2A3, PSMD12, BAZ1A, ICE1, KLF10, SRP14, TAF7, TMEM39A, ZFC3H1, EDEM3, UBE2J1, RAB40A, RAB5A, ETF1, NFU1, PUM2, RCBTB1, PPP4R1, U2SURP, OR10H3, TGFA, AMD1,
ZMYND11, MCL1, GBP2, ADAM17, RSRP1, TRIP12, ZEB1, PRKAG1, RPL37AP8, PPP2R5A, EEF1A1P5, IBTK, KRAS, BZW1, ATF6, DNAJA2, ZC3H11B, CYB5R4, FNTA, SDHD, TOPORS, ATAD2B, POT1, PNISR, GBE1,
C1D, PBX3, PPM1B, ARPP19, SMC6, FBXO28, TLR6, ADCY7, CUL4B, GLS, RECQL, IL6ST, PEX19, CSDE1, MAP3K2, CLCN3, CPNE3, ZNF91, SUN1, VMP1, ATF1, GCLC, KIF2A, PCMT1, OGT,
HGF, CANX, HSF2, ATP5PB, MYZAP, TMED7, ACBD3, BTN2A2, SPCS2, MTRR, CR1, LIN7C, UBE2NL, EPS15, CYBB, OPA1, FAM120A, HNRNPA1, ZNF880, TRA2B, YWHAQ, TFRC, DMXL2, RPF1, SEC23IP,
SRP72, CAPZA1, KCNJ2, HSP90AA4P, NDUFB7, MED14, PEX3, CTR9, IQCB1, VPS26A, ANGEL2, PGK1, SPAST, MATR3, REXO2, RANBP6, SMN2, TAF5, CDK17, PHTF1, ZNF117, DNAJC15, MED21, MIA3, YEATS4,
RAD21, CD36, TAF1D, PRPS2, ATP8A1, ZNHIT3, GMFB, MEMO1, DNAJA1, ZMYM4, POLB, RBM39, CBR4, PTBP3, CCPG1

Study: GSE1751
